Gene set: BRD-A65327625_-666_A375_6.0_h_10.0_um
Species: Homo sapiens
Database: Harmonizome dataset LINCS L1000 CMAP Signatures of Differentially Expressed Genes for Small Molecules
Set type: small molecule perturbation
Association: gene-small molecule associations by differential expression of gene following small molecule perturbation
Measurement: gene expression by L1000 assay

Increased expression (22):
- JUP (junction plakoglobin)
- PDZK1IP1 (PDZK1 interacting protein 1)
- PTGS1 (prostaglandin-endoperoxide synthase 1)
- CSTA (cystatin A)
- SFRP1 (secreted frizzled related protein 1)
- CD40 (CD40 molecule)
- GALC (galactosylceramidase)
- QPCT (glutaminyl-peptide cyclotransferase)
- KCTD12 (potassium channel tetramerization domain containing 12)
- EXT1 (exostosin glycosyltransferase 1)
- FGFR2 (fibroblast growth factor receptor 2)
- S100A8 (S100 calcium binding protein A8)
- PPL (periplakin)
- SLC7A7 (solute carrier family 7 member 7)
- PRG2 (proteoglycan 2, pro eosinophil major basic protein)
- BASP1 (brain abundant membrane attached signal protein 1)
- SLC27A3 (solute carrier family 27 member 3)
- CXCL9 (C-X-C motif chemokine ligand 9)
- ANPEP (alanyl aminopeptidase, membrane)
- HLA-DQA1 (major histocompatibility complex, class II, DQ alpha 1)
- ALDH1A1 (aldehyde dehydrogenase 1 family member A1)
- RTN1 (reticulon 1)

Decreased expression (10):
- GGH (gamma-glutamyl hydrolase)
- CDKN2A (cyclin dependent kinase inhibitor 2A)
- ACAT1 (acetyl-CoA acetyltransferase 1)
- RPL37A (ribosomal protein L37a)
- PEBP1 (phosphatidylethanolamine binding protein 1)
- SPATS2L (spermatogenesis associated serine rich 2 like)
- NAT1 (N-acetyltransferase 1)
- RPS11 (ribosomal protein S11)
- HERC5 (HECT and RLD domain containing E3 ubiquitin protein ligase 5)
- 1060P11.3
